RFTN2
Homo sapiens, Harmonizome dataset LINCS L1000 CMAP CRISPR Knockout Consensus Signatures

raftlin family member 2 (NCBI Entrez Gene Database, 130132)

Link: https://ncbi.nlm.nih.gov/gene/130132
Set type: gene perturbation
Association: gene-gene associations by differential expression of gene A following perturbation of gene B
Measurement: gene expression by L1000 assay

Increased expression (249):
HS2ST1, RPS4Y1, FGFR3, COPS7A, TFPI, NTS, AKAP7, SERPINE2, MAGEA3, INSIG1, KDM5D, EIF1AY, KIF20A, TSPAN4, PRPF4, TMEM158, IGFBP4, PRKD3, SNX10, PRF1, SSX2IP, XPO7, VCAM1, LRP4, SORD,
SLC37A4, PRAME, CCNF, TYRP1, PTK2, MARCKSL1, KCNJ15, QPCT, SPINT2, GLDC, SORL1, ABCC4, ELOVL6, DLGAP5, SELL, NUCKS1, MPHOSPH9, HLTF, TBL1X, NRGN, CDC20, SLC15A2, HSDL2, TMX1, FADS1,
POLE2, KANK2, SERPINA1, SLC2A4RG, OLFM1, SUB1, HMGB3, IGFBP5, PRKCA, ERLIN2, ANP32E, FOXM1, KCNJ16, FASN, CSRP3, UNG, SLC25A15, HADHA, PRPS2, PTTG1, TGM2, SKP2, HS3ST1, LBR, TNC,
PSIP1, CDC7, DCXR, ANXA6, NHS, RACGAP1, LIG1, CPVL, APLP2, DCP2, SPARC, COMMD8, HLA-DOB, PCCA, DDHD2, KIF18B, GZMK, RERE, HAL, APOBEC3B, CEP15, ITGB3BP, UBE2S, KMO, CEP170,
PRC1, TRMT5, BCHE, RMI1, DHCR7, CRYL1, IGFBP1, TMT1A, THYN1, MCM6, IMPA2, SLC3A1, GSTA4, MSMO1, BIRC5, DIRAS3, GANAB, FANCL, PRKCB, SEPHS1, PLAT, RPA3, SLC47A1, SET, DHTKD1,
ABHD10, NUSAP1, NEK2, AMD1, PLK1, BMI1, PAK1, MDFIC, PBX1, HMMR, TAPBP, HBB, C1orf115, SMARCA1, ACSL5, HOPX, ZNF226, PTCH1, PRIM1, LMO2, CETN2, SLCO4C1, RSAD1, MTARC2, GNAS,
RPS6KC1, PPA2, GCA, NR2F1, STAT3, FCGR3B, SKAP2, ENO2, CBR4, NETO2, TOP2A, RAD23B, AURKA, CUL4B, TPX2, KIF15, ECI2, FXYD2, CENPF, FLOT2, NOTCH2, NIPSNAP2, MAD2L1, ANO10, NCAPD3,
ZNF266, SLC25A37, ST3GAL6, SLC4A1, AGA, DNMT3B, B3GNT1, AKR7A2, TMEM38B, SCD, MCTP2, RFC5, SELENOP, NUP37, CCNB2, SLC27A2, WWOX, ANGEL2, GALNT10, ICMT, CD2, ZNF45, RAPSN, GEMIN2, TNS3,
CTSH, TSEN34, CXCL6, ACO1, SLC6A8, RXRA, RPS5, ATXN1, NFIB, LAMC1, MYRIP, CDCA4, ZMYM3, PRRC2B, LTA4H, ST3GAL5, FUCA1, TDP1, CXCL14, DHFR, AMMECR1, OCRL, RPA1, ASF1B, CDC25B,
STMN1, LAMB1, DCK, EFCAB11, LEPR, F8, BUB1, LANCL1, FBXW2, FBP1, ASPM, UNC119B, CIT, PIP4K2B, CCNA2, HPF1, BNIP3L, ASH2L, UBE2C, SELENOF, PURA, FEN1, TSPAN5, FBXO5

Decreased expression (250):
CHAC1, FIS1, ATF3, XIC, SSBP2, CRYAB, SFRP4, AZGP1, IFI27, WDR7, CCN2, PEG10, SCGB2A1, EMP1, HSPA1A, ASS1, HMOX1, ISG15, MVP, RGCC, DCN, AMOTL2, STC2, IER5, SCGB1D2,
GPRC5A, CDKN1A, MFAP5, NFATC3, HSPB8, RTN2, TNNT1, TNNC1, PRSS23, HLA-DQA1, AK1, ASNS, AKR1C2, AKAP12, PPP1R15A, RRS1, NR4A2, CRABP2, BEX4, CA2, SLC38A1, GAPDH, TUBA4A, MYC, ACTA1,
GCNT3, KLF6, PLEKHM1, TENT5A, H2AC6, TTN, SNAI2, SERPINB2, RND3, THBS1, TNFRSF12A, IFRD1, BHLHE41, METRN, KLK5, FILIP1L, TNNC2, SERPINB8, HSPA6, KLHL41, PLK2, HBEGF, GSN, CLDN7, COMP,
CD55, AKAP9, PMAIP1, FHL2, PBX3, EGR2, ZFP36, S100P, NARS1, FHL1, H2BC5, ECM1, MIR22HG, TWIST1, TIMP3, DNAJC2, TAGLN, SLPI, SST, ELL2, SPINK1, MYOF, SCGB2A2, SLN, ACTC1,
BIK, NEAT1, MX1, TXNL1, FABP4, GULP1, EGR1, H2BC12, CFD, RGS16, EFNA1, PYCARD, CKM, H1-2, MAP1LC3B, ZNF423, AHNAK2, SERPINA5, KRT81, SEMA3B, LCN2, OSR2, COX7A1, NFKBIA, DDX21,
VPS4B, IFIT1, GADD45A, STMN2, GUSBP3, SLC12A2, HK2, ZIC1, SLC7A11, ADH1B, CLTB, MYO1B, TNNI1, MYL2, DNAJB2, EML1, FSTL3, PHLDA3, ZNF394, EFNB2, SERPINB5, ORMDL2, CHI3L1, TFF2, TUFT1,
ID3, POLR2J, SEMA3C, CLIC5, PTPRE, EIF6, CCN5, DOCK9, MID1IP1, RHOD, CFB, PDGFRL, ZKSCAN1, G0S2, LAMB3, ZNHIT1, PSMC2, CLU, CSRP2, MAFF, SMURF1, TMBIM1, SGCE, GAREM1, RYBP,
CTSZ, DDIT3, ZCCHC2, RHBDF1, SLC35D1, WSB1, KLF2, GREM1, COL16A1, PLA2G2A, ELOVL4, INHBA, RNASE1, FOLR1, S100A14, SCG5, NPIPB3, CIAO2B, MYL11, MYOZ2, NUPR1, FLRT3, THBS4, AKR1C1, LIF,
DSP, EIF5, ARL14, COL14A1, AP1S1, BTG1, TIMP2, TIPARP, ALAS1, JMJD6, KIAA0930, CEBPB, ACKR3, KLF5, H2BC21, RRAGC, HSPB1, JUNB, ZFPM2, LGALS4, IGFBP6, PIEZO2, SMAD7, SAMD9, DDR2,
POLDIP2, PRSS8, PAN2, KLK10, RABAC1, RHOBTB3, ADAM10, NR4A1, LCP1, PDE4DIP, AFF4, TSC22D2, SCARB2, MATN2, BMP2, KRT23, AUTS2, ATG101, ZDHHC11, MYL1, SPINT1, DEPP1, LOX, WASL, CERT1
